Organism: Homo sapiens
Source: BioGRID ORCS
Library: Human CRISPR Library v.1.1 (CRISPRn, knockout, Cas9)
Format: Pool, negative selection
Genes scored: 17995
Analysis: BAGEL
Hit criterion: Score.1 (Bayes Factor) > 0.0
Study: Behan FM (2019), PMID 30971826

Hits (1284):
YRDC, UBL5, UBE2I, TUBB, TUBA1B, TOP2A, SPC25, SNRPF, SNRPE, SNRPD3, SNRPA1, SF3B5, SARS1, RPSA, RPS7, RPS4X, RPS3, RPS28, RPS20, RPS18, RPS15, RPS14, RPL5, RPL34, RPL18A,
RPL15, RPA1, RGPD6, RCC1, RAN, PSMB3, PSMA6, PSMA3, PRPF38A, PRPF19, POLR2B, POLR2A, PLK1, PHF5A, PHB2, PHB1, PCNA, SNU13, MED11, MAT2A, MAD2L1, LSM5, LRR1, KIF23, KIF11,
HSPA9, H3C13, GYPE, GTF2B, FOXA1, FAM86B1, ERH, EIF1, DYNC1I2, DHFR, DEFB4A, CSNK1A1, CDC7, CDC27, CCT6A, CAPZA2, BCL2L2-PABPN1, BANF1, ACTR10, KCMF1, FTH1, POLR2F, SRP54, ESPL1, PSMB5,
SF3B6, SPDL1, SPC24, SRP19, RPS19, PSMD6, EIF4A3, AURKB, PPWD1, COPB2, MED14, UBR4, TXNL4B, RPS29, NEDD1, PPIA, SNRPD1, EIF2B2, SF3A3, RPS21, PAFAH1B1, MED6, CENPA, NAA50, H2BC9,
SDE2, SMU1, PSMB4, PRELID1, RHEB, RPS12, CDC16, SCAP, CPSF3, RBMX, CSE1L, SF3B3, DLD, TINF2, RBX1, MRPS10, RACGAP1, IGBP1, RPS11, ANAPC10, RPA3, HJURP, RPL19, RPS15A, BIRC2,
RPL27A, RPL3, DYNLRB1, EIF1AX, ATP5F1A, THOC2, COPS5, INTS6, NPIPA5, RPL31, CDK1, COPS2, POLR2H, RPL26, PPP1R8, CTDP1, MED4, SRSF2, RPS23, ACTR2, RPL37A, RPL30, SMC6, BIRC5, RPL13,
NEDD8, SMG6, SPDEF, EIF3F, RACK1, EIF2B3, UBE2C, RPL6, RPL8, ORC6, ERCC3, WDR77, MED20, MFAP1, RBM25, SMC5, HNRNPL, RPL11, H2AC14, RPL23, ATP6V0C, RPL17, CAPZB, ANAPC1, SRSF7,
PSMD11, ACTL6A, SNAPC1, ALYREF, PSMD13, GBF1, CDC20, DDX56, TTC27, RBBP4, TIMM23, DTYMK, PTPN11, NIFK, GINS2, VCP, SNW1, RPL7, GRPEL1, GTPBP4, UQCRQ, LSM4, MFN2, RPL36A, NUP50,
PIK3CA, DARS1, H2AC17, PRPF31, PRELID3B, LSM3, KRTAP9-6, ATP6V1A, ABCE1, RPL32, NUP88, CCNA2, NAA38, RRM1, CDC45, LONP1, PSMC6, GTF2E2, BIRC6, SEC61A1, SUPV3L1, RANGAP1, BCL2L1, PNPT1, POP5,
CYCS, PPIL2, DTL, CDC5L, SMC4, HAUS1, RPL21, DUT, H2BC7, CARS1, NAPA, RBBP8, TUBGCP4, XAB2, COPB1, MED28, POLD1, NDUFS2, MRPL45, DHX9, PRMT1, BCLAF1, HINFP, STX18, INTS9,
DDX6, SRSF3, LSM2, TERF1, OGT, RPS5, WDHD1, SUPT16H, PSMB6, DDX20, PABPN1, EIF4E, HEATR1, SNAPC3, NSF, GTF2A2, MCM7, NDUFB3, NCAPG, LSM7, PSMB2, TBC1D3F, MAD2L2, SNRPG, SNRNP200,
CTCF, GEMIN8, POLR2D, PAM16, CENPK, RPLP1, TTC1, RAD51, FMC1-LUC7L2, IARS1, CHEK1, ATP5PB, RUVBL2, GEMIN5, POLR1F, SEC61G, SDHD, DENR, CDC123, RINT1, AARS1, SF1, NDUFA3, PSMA2, RBM39,
YBX1, WDR33, PUF60, TSG101, QARS1, PHAX, CRNKL1, TSR2, VPS28, CKAP5, MED30, KCTD10, MRPS34, NDUFB10, CDC23, INTS11, CDT1, SMARCA5, ADSL, H2BC4, RPL12, EIF3A, TPX2, H2BC3, ALG1L1P,
CENPW, TONSL, RPS8, ARHGAP11B, KIF18A, PSMA1, KMT2D, SDHC, PSMA7, ISCA1, RPL36, COX4I1, MAK16, CCNK, BUB3, TUT1, WDR12, UBA52, ANKLE2, PSMA5, PRPF8, ERBB2, BCAS2, CNOT3, KIN,
TAF1B, SNRPD2, CCT2, RBM17, TICRR, KRTAP9-4, PCID2, PRPF38B, PSMC3, KRTAP4-11, STAG1, USP39, DAD1, NPLOC4, TAF1, EFTUD2, TUFM, SKP1, ARGLU1, TANGO6, MRPL47, QRSL1, POLR3A, ATP5MG, SNAPC4,
SEC23B, TNPO3, WEE1, CENATAC, COA5, CIAO3, POLR2C, NARS1, HDAC2, POLR3B, RPL14, POLD3, NOP58, RRM2, GINS1, UTP15, PPP1R15B, MRPS22, DDX18, SCFD1, COPS6, COPA, THOC3, TUBGCP3, GSPT1,
ASPM, TBCB, RPAP1, SNRNP25, DDX59, ATP6V1B2, SNRPB, PSMC4, AHCTF1, ATP5F1C, NUP58, RSL24D1, KPNB1, PPP4C, KCTD9, SFPQ, DIMT1, CENPM, MBTPS2, EIF3I, EIF3B, RPS13, MCM3AP, ERBB3, PQBP1,
PGD, POLA2, PPP1R12A, MED31, PFDN2, LCE1E, MRPL10, PFDN1, RBM14, GEMIN6, POLR2K, EIF2B4, RPL13A, VPS25, CENPN, NDUFA13, UQCRC1, YARS1, KRTAP9-2, CPSF2, LARS1, ECT2, PPP1CB, ISCU, TXNL4A,
SS18L2, MCL1, USP17L5, CLP1, ABT1, KIF14, IPO11, SRP9, NUP133, CDC37, NUDT21, MRPS25, CFAP20, MMS22L, SDHB, ARID4B, DNM2, KARS1, MEPCE, GTF2F2, NCBP2, HCCS, RPS9, SKIC8, ELL,
XRCC6, PSMD2, NDUFB7, WDR43, RRN3, MRPL23, UBB, SF3A1, NDUFS5, AQR, CHMP2A, RPS16, RUVBL1, NSA2, TLK2, TRNAU1AP, RAD51C, RSL1D1, SAE1, PSMD12, PTCD3, PSMD14, MRPS21, EIF4G2, EIF2S3,
NUF2, VNN2, G3BP2, TCP1, EIF2B5, PRPF39, LUC7L3, NDUFS1, PFN1, ATP6V0D1, MARCHF5, RPA2, GNL3, PTPN23, NXT1, CHAF1B, NUTF2, POLR2L, PMPCA, RPL7L1, HAUS7, RPLP2, NUP98, NDUFA6, MTREX,
NSMCE4A, DONSON, RPL4, HNRNPK, OIP5, ANAPC5, PCYT1A, OGDH, GPN2, EIF2S2, MBTPS1, UQCRFS1, DEXI, GTF2A1, USPL1, CENPE, MRPS14, HAUS4, COPS8, KRTAP5-10, UBTF, NPAT, URI1, ARIH1, ARPC4,
PPP1R7, UFD1, LTO1, EXOSC9, SNAPC2, NDUFA1, MCM2, RPS6, TOP3A, LIAS, STRAP, SACM1L, RABGGTB, SASS6, HSPA8, NDUFB9, SLU7, SEM1, DHX15, CENPC, U2AF2, GINS4, EIF4E2, UTP20, EPRS1,
RFC5, CTNNBL1, RPL24, TBL1XR1, DYNC1H1, EXOSC3, CDK9, INTS12, MRPL21, BYSL, ATP5F1D, TAF1A, DDX3X, NSMCE2, ZCCHC9, ATP2A2, HAUS3, MRPL17, NDUFA8, TUBA1C, TOMM22, TMEM242, DNAJA3, HNRNPC, JMJD6,
NOL10, KAT8, TAF7, SF3A2, PSMB7, SGO1, RIOK2, SMC1A, COX6B1, NDUFAF4, SYMPK, UBE2M, NUP160, BMS1, NRDE2, SRPRA, FOXK1, RPL27, SEC13, UGT1A8, PPP1R2, DHX37, SKA1, RPS2, H2BC11,
ATP6V1D, SLC7A6OS, UBAP1, OTUD5, YJU2, TRMT112, ARCN1, MYC, RPL22, PREB, GMPS, ACTR3, RCL1, NDUFAB1, MRPS31, RPL18, EEF1A1, SNRNP70, RPL10A, CENPI, CIT, RPL38, MRPL44, CCNH, CDC26,
ANAPC4, DCTN6, COX5A, EIF3D, DCP2, KIF4A, MRPS18C, NDUFS3, CWC22, DNM1L, FIS1, COX6C, GTF2E1, RFC3, MRPS6, TUBG1, POLR3F, CFAP298, MRPL39, DHX30, HSD17B10, PRAMEF5, EAPP, LCE1F, COX10,
DCTN5, NOP14, ACIN1, LIN52, PRPF4, BRF1, KNL1, GEMIN4, NDUFB4, CDK11A, CCT7, TARDBP, SNRNP27, CHAF1A, NUCLEOLIN, RRP12, DNAJA1, TUBGCP5, EXOSC2, SSU72, NDUFA11, RTF2, CS, AFG3L2, MARS2,
HNRNPU, CDC73, CNOT7, NOP56, FECH, CCT3, POLR2E, THAP1, PPP1R10, EIF6, ISCA2, SETD1A, HMGN5, SMG1, BCCIP, TRAPPC8, PDCD7, TUBGCP2, PNN, PLK4, MTHFD1, FBXO5, DCLRE1B, NCKAP1, HTATSF1,
NDUFA10, HMGCS1, TOP1, ABCB7, ENY2, MCM4, UQCR10, ANLN, CLNS1A, MRPL27, INTS3, FCF1, ATP1A1, CDCA5, MRPS35, RBBP6, TIMMDC1, SAP30BP, NOP16, NUS1, DKC1, FAM32A, INCENP, UTP11, VRK1,
DDB1, SMARCB1, CSNK2A1, SRRM1, NOL6, NCAPH, MRPL37, MAP3K7, YARS2, H2BC13, VPS37A, DDX10, NDUFA5, DHX16, MRPS11, POLE2, UPF2, BUD31, RNPC3, NCAPH2, MPHOSPH10, SNRNP40, UROD, MRPL46, H2BC8,
RARS1, MED17, NOTCH2NLA, COX5B, RAE1, MRPL38, MRGBP, ROMO1, PFDN4, MRPS27, AKT1, NVL, POLR2G, SNF8, SRSF1, RTF1, NUP85, H3C14, GFM1, TPT1, MRPL34, LSM11, TOMM40, TIMM44, INTS7,
RBM22, PISD, SKA2, VPS26A, UXT, MRPL43, DHFR2, HCFC1, H2BC5, YKT6, LIN9, PPP3CB, SMC2, ZNF705D, VMP1, TRIM49D1, PRPF40A, NOPCHAP1, NDUFC1, CENPL, UBA6, COPG1, GPN1, DAP3, RPS24,
PSMC5, EIF2S1, CDCA8, THOC7, DDX39B, CCT8, MRPS26, PSMD1, EIF3CL, PCBP2, TIPIN, BBS5, MED9, ROCK1, COX7B, NSMCE3, TXNDC9, BRF2, CCDC51, PGAM4, COX11, RBBP5, ETF1, HSPD1, SMARCE1,
TAF1C, VDAC1, SRFBP1, CHMP4B, NDUFC2, MED27, TADA2B, THOC5, SRSF10, LCE2B, ANAPC15, NUDC, RNF4, SNAPC5, MTOR, RPS27A, UBE2S, PSMA4, RRP9, ICE1, THOC6, ATP6AP1, EIF5A, SLC38A2, RFC2,
DDX46, NUP43, DMAC2, SLC9B1, DEFB125, PRC1, MRPL11, DDOST, NOL9, UQCRC2, DR1, KRTAP5-6, HAP1, RAB35, INTS2, CLSPN, PSMD7, NCBP1, CHMP6, CRCP, ATP6V1E1, MRPS5, DHX8, ARPC1A, CHORDC1,
RPL7A, SF3B2, SENP6, COPZ1, PWP2, GATB, EEF1G, TOMM70, ELOC, DDX47, PDPK1, POLD2, WFDC9, IPO7, NMD3, C1D, CENPT, LIPT1, GEMIN7, H2BC12, MTIF2, PRPF6, CCNB1, EIF5B, POLR2M,
TFAP2A, SKP2, TOPBP1, ENAH, LUC7L2, SCD, NDUFAF3, H3-3B, DDX52, UBA1, ARL2, MTG2, PDRG1, RPL23A, POP1, ATP6AP2, MRPL41, PPP2CA, POMP, UBE2A, NDUFA9, ZNF141, YY1, UPF1, UBA2,
RAD21, YAE1, NSL1, CLTC, RTEL1, MRPL55, CDC6, PDCD6IP, GOSR2, DDX54, MDN1, NDUFAF1, TAS2R46, PSMB1, DUXA, MED22, PPIL4, GADD45GIP1, GTF2H2, SNAP23, ECD, CCDC152, NIP7, PSMC1, UQCRB,
RBMX2, TIMM13, RPL35A, MCMDC2, RB1CC1, TAF12, RNPS1, CRKL, FBXW11, LCE2A, ARMC7, ESCO1, NFYC, GPKOW, CNOT9, CHD4, NRBP1, WAPL, TOMM7, PDCL3, NDUFB8, H2BC15, SF3B4, YJU2B, THAP5,
CLASRP, MMGT1, CSDE1, U2AF1, CCT4, WBP11, FCGR1A, MTPAP, DDX11, UTP4, POM121C, TPR, POLA1, RWDD4, TWF1, SPIC, PCBP1, VARS1, RNF8, WDR1, RPTOR, INO80, VIRMA, NDUFS7, UTP25,
BUD23, NDUFS8, MIS18BP1, NOL12, 729574, FKBP1A, PMF1-BGLAP, PRIM1, RPE, DCTN3, ZNF285, AKTIP, PLGLB2, FAM25A, POLR3K, SAMM50, HAUS6, IPO9, XRCC5, AHCY, ZBTB35, LARP7, RABL2A, PABPC1, HEXIM1,
MCM6, FSAF1, ITGB5, SON, HSPE1, PFDN6, NUP214, MRPL35, RNGTT, MED26, MARS1, ZNG1A, PDCL2, SRSF6, TRAPPC2, NCAPG2, MICOS10, MRPS17, NFU1, DEFB129, SART3, CSTF3, MRTO4, CPNE2, H2AJ,
EIF3G, RBM10, GNL2, CCT5, TRMT10C, EEF2, CMTR2, U2SURP, MED18, ATP5F1B, MRPL28, NDC80, COQ2, ELOB, RPP38, RNMT, ZIM3, SUPT3H, RNF20, SEH1L, COPE, WTAP, RPP21, STARD7, CTR9,
SARS2, WDR36, SYF2, ISY1, KIF20A, MIMS1, HSF2, RMP64, GTF3C3, PDSS1, XPO1, BANP, MCM5, FARSB, ZWINT, SPCS3, CAP1, ZNF730, YTHDC1, HMGCR, PPP1CA, DSN1, FAM133B, ESS2, H2AC6,
RPF2, SLC7A5, EWSR1, SFTA2, DDX49, YTHDF2, CEBPZ, RPAP2, FBL, NFS1, TRNT1, MTBP, DDX23, H2AC12, ELAC2, AURKA, CD2AP, COX8A, SRP14, MZT1, NDUFV2, PERP, POLR2I, LAS1L, UBE2R2,
MED7, COQ4, PRAMEF6, OTOP1, SUDS3, ALG1, BOD1L1, INTS4, ERCC2, TCEAL7, S100A7A, CSTA, FBLIM1, RAC1, METTL14, DGCR8, CDK2, TARS2, YES1, SUPT5H, POP7, ACTR6, COX7C, POP4, TRAIP,
RPL35, XRN1, NGDN, PDS5A, XAGE3, NPM1, PLRG1, KANSL3, RIOK1, BPTF, ZNF91, CIAO2A, SRSF11, RHOQ, KANSL2, ATG9A, MED10, ARHGAP11A, ATP6V1F, PARS2, KRT8, LSM6, PFDN5, MCRS1, BDP1,
CA5A, TMEM258, SLC25A38, TFRC, NUP155, MRPL24, KIFBP, EXOSC4, SRBD1, POLE, RPAIN, MCM3, ANAPC2, AK4, TMEM183A, HUWE1, BUB1, EXOSC6, METTL17, HDAC3, TUBGCP6, EIF5AL1, GRB2, CUL3, GTF3A,
PRMT5, IPO13, RPP14, MRPL53, DNAI4, MIX23, WDR46, TRAPPC11, LGALS9, MRPS28, SDAD1, VPS13D, PPAN, ZNF273, RPLP0, NCAPD3, PCDHA8, ORC1, DDX51, PPP1R14B, TFB2M, ARPC3, RAD1, DDX21, C1GALT1,
SLC4A7, NDUFB11, H3C15, TDG, AZI2, ZNG1C, WDR75, TRAF2, NAT10, EBNA1BP2, COXFA4, CITED2, CDK7, WDR70, BRIX1, EIF3H, ZNF83, BACC1, EGR2, UBE2N, NUP62, RIGI, MRPS23, CEP192, RAP1B,
WARS1, SSRP1, EIF5, CHCHD4, PNISR, SBNO1, TIMM17A, PSMG3, NUP37

Screen: Cell-essential genes in OCUB-M
Genes with a Scaled Bayesian Factor (BF) greater than 0 were identified as fitness genes (hits) for this cell line in this CRISPR screen. The modified BAGEL analysis computed gene-level BFs by the sgRNAs by averaging them instead of summing them. A 5% FDR threshold was used.
Cells: OCUB-M (Breast Cancer Cell Line)
Setup: Timecourse, 14 Days
Phenotype: cell proliferation
